# CPC006 HA1E 24H-BRD-K71726959-122.55

Organism: Homo sapiens
Source: Enrichr library LINCS L1000 Chem Pert
Set type: genes differentially expressed after treatment with a drug or compound
Resource: https://clue.io/

Up-regulated or higher (71):
- ABHD6 (abhydrolase domain containing 6, acylglycerol lipase)
- ADCY9 (adenylate cyclase 9)
- ADGRG1 (adhesion G protein-coupled receptor G1)
- AKR1C1 (aldo-keto reductase family 1 member C1)
- ARL4C (ARF like GTPase 4C)
- ARSD (arylsulfatase D)
- ATP9A (ATPase phospholipid transporting 9A)
- CACNA1I (calcium voltage-gated channel subunit alpha1 I)
- CAPNS1 (calpain small subunit 1)
- CDK13 (cyclin dependent kinase 13)
- CST8 (cystatin 8)
- CYP2A7P1 (cytochrome P450 family 2 subfamily A member 7 pseudogene 1)
- CYP2E1 (cytochrome P450 family 2 subfamily E member 1)
- DICER1 (dicer 1, ribonuclease III)
- DNAJA2 (DnaJ heat shock protein family (Hsp40) member A2)
- DNAJB5 (DnaJ heat shock protein family (Hsp40) member B5)
- DTNB (dystrobrevin beta)
- ERBB3 (erb-b2 receptor tyrosine kinase 3)
- FAM184A (family with sequence similarity 184 member A)
- FBXL6 (F-box and leucine rich repeat protein 6)
- FBXW4P1 (F-box and WD repeat domain containing 4 pseudogene 1)
- FYN (FYN proto-oncogene, Src family tyrosine kinase)
- FZR1 (fizzy and cell division cycle 20 related 1)
- GCLC (glutamate-cysteine ligase catalytic subunit)
- GNRHR (gonadotropin releasing hormone receptor)
- HACD3 (3-hydroxyacyl-CoA dehydratase 3)
- HLA-DRA (major histocompatibility complex, class II, DR alpha)
- HMGN4 (high mobility group nucleosomal binding domain 4)
- HNRNPDL (heterogeneous nuclear ribonucleoprotein D like)
- HOXD3 (homeobox D3)
- HRH3 (histamine receptor H3)
- HSPH1 (heat shock protein family H (Hsp110) member 1)
- HUNK (hormonally up-regulated Neu-associated kinase)
- HUS1 (HUS1 checkpoint clamp component)
- IDH1 (isocitrate dehydrogenase (NADP(+)) 1)
- IDH3A (isocitrate dehydrogenase (NAD(+)) 3 catalytic subunit alpha)
- IL12A (interleukin 12A)
- IL6ST (interleukin 6 cytokine family signal transducer)
- IMPG1 (interphotoreceptor matrix proteoglycan 1)
- INF2 (inverted formin 2)
- INO80B (INO80 complex subunit B)
- ITGA4 (integrin subunit alpha 4)
- ITGA7 (integrin subunit alpha 7)
- KCNJ12 (potassium inwardly rectifying channel subfamily J member 12)
- KCNS1 (potassium voltage-gated channel modifier subfamily S member 1)
- KLHL27 (kelch like family member 27)
- LGI1 (leucine rich glioma inactivated 1)
- MEAK7 (MTOR associated protein MEAK7)
- MELK (maternal embryonic leucine zipper kinase)
- MTF2 (metal response element binding transcription factor 2)
- NSUN3 (NOP2/Sun RNA methyltransferase 3)
- ODR4 (odr-4 GPCR localization factor homolog)
- OSBPL7 (oxysterol binding protein like 7)
- P2RY14 (purinergic receptor P2Y14)
- P2RY2 (purinergic receptor P2Y2)
- P4HA2 (prolyl 4-hydroxylase subunit alpha 2)
- PGAM1 (phosphoglycerate mutase 1)
- PRNP (prion protein (Kanno blood group))
- PSMB10 (proteasome 20S subunit beta 10)
- RAD50 (RAD50 double strand break repair protein)
- RBCK1 (RANBP2-type and C3HC4-type zinc finger containing 1)
- RPS6KB1 (ribosomal protein S6 kinase B1)
- SYNRG (synergin gamma)
- TAF1A (TATA-box binding protein associated factor, RNA polymerase I subunit A)
- TCTA (T cell leukemia translocation altered)
- VAMP2 (vesicle associated membrane protein 2)
- ZNF83 (zinc finger protein 83)
- ZWILCH (zwilch kinetochore protein)
- ZWINT (ZW10 interacting kinetochore protein)
- ZXDB (zinc finger X-linked duplicated B)
- ZXDC (ZXD family zinc finger C)

Down-regulated or lower (120):
- ABCB6 (ATP binding cassette subfamily B member 6 (LAN blood group))
- ABCC3 (ATP binding cassette subfamily C member 3)
- ABCC6 (ATP binding cassette subfamily C member 6)
- ABI2 (abl interactor 2)
- ADSS2 (adenylosuccinate synthase 2)
- AGAP2 (ArfGAP with GTPase domain, ankyrin repeat and PH domain 2)
- ANK1 (ankyrin 1)
- AP3D1 (adaptor related protein complex 3 subunit delta 1)
- ARHGAP28 (Rho GTPase activating protein 28)
- ARID5B (AT-rich interaction domain 5B)
- ARMC9 (armadillo repeat containing 9)
- ARRB2 (arrestin beta 2)
- ASPH (aspartate beta-hydroxylase)
- ATXN7L1 (ataxin 7 like 1)
- BCL10 (BCL10 immune signaling adaptor)
- BCLAF1 (BCL2 associated transcription factor 1)
- BIRC3 (baculoviral IAP repeat containing 3)
- BLZF1 (basic leucine zipper nuclear factor 1)
- BTBD3 (BTB domain containing 3)
- BTC (betacellulin)
- BTG3 (BTG anti-proliferation factor 3)
- C11orf71 (chromosome 11 open reading frame 71)
- C3 (complement C3)
- C5 (complement C5)
- CA12 (carbonic anhydrase 12)
- CALR (calreticulin)
- CARMIL1 (capping protein regulator and myosin 1 linker 1)
- CASP2 (caspase 2)
- CAT (catalase)
- CBFA2T2 (CBFA2/RUNX1 partner transcriptional co-repressor 2)
- CCDC59 (coiled-coil domain containing 59)
- CCDC81 (coiled-coil domain containing 81)
- CCNC (cyclin C)
- CD320 (CD320 molecule)
- CD44 (CD44 molecule (IN blood group))
- CD6 (CD6 molecule)
- CD7 (CD7 molecule)
- CDC27 (cell division cycle 27)
- CEP72 (centrosomal protein 72)
- CETN2 (centrin 2)
- CFLAR (CASP8 and FADD like apoptosis regulator)
- CHRDL1 (chordin like 1)
- CHRNA4 (cholinergic receptor nicotinic alpha 4 subunit)
- CLPX (caseinolytic mitochondrial matrix peptidase chaperone subunit X)
- CLTCL1 (clathrin heavy chain like 1)
- CORIN (corin, serine peptidase)
- CREM (cAMP responsive element modulator)
- CTBS (chitobiase)
- CTDP1 (CTD phosphatase 1)
- DCUN1D4 (defective in cullin neddylation 1 domain containing 4)
- DDX31 (DEAD-box helicase 31)
- DLGAP4 (DLG associated protein 4)
- DUSP4 (dual specificity phosphatase 4)
- EIF2S2 (eukaryotic translation initiation factor 2 subunit beta)
- EIF3M (eukaryotic translation initiation factor 3 subunit M)
- ELOC (elongin C)
- ERBIN (erbb2 interacting protein)
- ESS2 (ess-2 spliceosome associated protein)
- EXOSC2 (exosome component 2)
- FAM193A (family with sequence similarity 193 member A)
- FASTKD1 (FASTK mitochondrial RNA regulator 1)
- FCN2 (ficolin 2)
- FGFR2 (fibroblast growth factor receptor 2)
- FNDC4 (fibronectin type III domain containing 4)
- FOXF1 (forkhead box F1)
- FRY (FRY microtubule binding protein)
- GGA2 (golgi associated, gamma adaptin ear containing, ARF binding protein 2)
- GNB5 (G protein subunit beta 5)
- GP2 (glycoprotein 2)
- GPR39 (G protein-coupled receptor 39)
- GULP1 (GULP PTB domain containing engulfment adaptor 1)
- HAX1 (HCLS1 associated protein X-1)
- HBB (hemoglobin subunit beta)
- HCG4 (HLA complex group 4)
- HEBP1 (heme binding protein 1)
- HMGCS1 (3-hydroxy-3-methylglutaryl-CoA synthase 1)
- IGFBP1 (insulin like growth factor binding protein 1)
- IRF5 (interferon regulatory factor 5)
- KCTD5 (potassium channel tetramerization domain containing 5)
- KIFBP (kinesin family binding protein)
- KLK13 (kallikrein related peptidase 13)
- KXD1 (KxDL motif containing 1)
- LCOR (ligand dependent nuclear receptor corepressor)
- ME2 (malic enzyme 2)
- MMP1 (matrix metallopeptidase 1)
- MNAT1 (MNAT1 component of CDK activating kinase)
- NOTCH1 (notch receptor 1)
- NQO2 (N-ribosyldihydronicotinamide:quinone dehydrogenase 2)
- NTRK2 (neurotrophic receptor tyrosine kinase 2)
- OPRM1 (opioid receptor mu 1)
- OR2W1 (olfactory receptor family 2 subfamily W member 1)
- PLEKHJ1 (pleckstrin homology domain containing J1)
- PPIB (peptidylprolyl isomerase B)
- PRCP (prolylcarboxypeptidase)
- PSMD9 (proteasome 26S subunit, non-ATPase 9)
- PTGES (prostaglandin E synthase)
- REX1BD (required for excision 1-B domain containing)
- RFC2 (replication factor C subunit 2)
- RGS9 (regulator of G protein signaling 9)
- RSRP1 (arginine and serine rich protein 1)
- SLC19A4P (solute carrier family 19 member 4, pseudogene)
- SLC26A1 (solute carrier family 26 member 1)
- SLC30A10 (solute carrier family 30 member 10)
- SLC5A6 (solute carrier family 5 member 6)
- SMNDC1 (survival motor neuron domain containing 1)
- SNCA (synuclein alpha)
- SOX11 (SRY-box transcription factor 11)
- SPDL1 (spindle apparatus coiled-coil protein 1)
- SSBP2 (single stranded DNA binding protein 2)
- ST3GAL5 (ST3 beta-galactoside alpha-2,3-sialyltransferase 5)
- TBKBP1 (TBK1 binding protein 1)
- THAP11 (THAP domain containing 11)
- TRAPPC3 (trafficking protein particle complex subunit 3)
- TUBB6 (tubulin beta 6 class V)
- UBE3C (ubiquitin protein ligase E3C)
- VCAN (versican)
- XBP1 (X-box binding protein 1)
- XK (X-linked Kx blood group antigen, Kell and VPS13A binding protein)
- YJU2 (YJU2 splicing factor homolog)
- ZDHHC11 (zDHHC palmitoyltransferase 11)
